Organism: Homo sapiens
Source: Enrichr library LINCS L1000 Chem Pert Consensus Sigs
Set type: genes differentially expressed after treatment with a drug or compound
Resource: https://maayanlab.cloud/sigcom-lincs/#/Download

Up-regulated or higher (247):
AACS, AAMDC, ABHD6, ACAA2, ADA2, ADAMTS1, AFF1, AGR2, AKR1B10, AKR1C3, ALCAM, ALDH1A1, ALDH3B1, ALDH3B2, ALG8, AP1M2, ASS1, ASXL2, ATP10B, ATP1B3, ATP6AP1, BACE2, BHLHE41, BRCC3, BST2,
C3, CASP10, CD74, CDH1, CDKN1A, CEACAM5, CES1, CFB, CFD, CHD7, CHGB, CHP1, CHPT1, CLDN3, CLNS1A, COASY, COBL, COL14A1, CPB1, CPT1A, CSRP1, CSTB, CTSE, CTSZ, CXADR,
CXCL8, CYP1B1, DDB2, DHCR24, DHCR7, DHRS7, DLAT, DMBT1, DNASE1L1, DPEP1, DSP, DTX4, DUSP4, DYNLT3, ECH1, EPB41L4B, ESR1, FADD, FAS, FASTKD5, FCGBP, FDXR, FERMT1, FHL2, FLNA,
FOSB, FXYD3, GAB2, GABRE, GALNT7, GATA6, GBP2, GGT1, GLIPR1, GPRC5A, GPX2, GSTP1, HOXC6, HPCAL1, HTATIP2, IER3, IFI27, IFI30, IFIT3, IFITM1, IGF1, IGFBP4, IGFBP6, IL1RN, IL32,
IRAK1, ITFG1, ITGB7, ITPA, KAZN, KCTD14, KRT14, KRT15, KRT17, KRT18, KRT7, KRT8, KRT81, LAMB1, LAMC2, LGALS3BP, LIMCH1, LIPG, LONP2, LTBP2, LTBR, LY75, MAGEA1, MAGEA12, MAGEA3,
MAGEA6, MAMLD1, MFSD1, MGST2, MLPH, MLXIP, MMP7, MOCOS, MSLN, MUC13, MUC4, MVP, MX1, MX2, MXRA5, MYH11, MYO5C, NADSYN1, NARS2, NCOR2, NELL2, NRIP1, NSDHL, NTM, NTS,
NUDT9, OAS3, OBSL1, OLFM4, OPHN1, OSR2, PAK1, PDK4, PDZK1IP1, PEBP1, PHLDA2, PI3, PLAAT3, PLCB4, PLEK2, PLPP2, PMEPA1, PNMA8A, POLR3E, PPARG, PRNP, PTPRN2, PYCARD, QDPR, RARRES1,
REG1A, REG3A, RETSAT, RFX5, RHOB, RNF144A, RPS6KA1, RRBP1, RSF1, S100A4, SCD5, SCGB2A2, SCNN1A, SCRIB, SEL1L3, SELENBP1, SERPINA1, SERPINB1, SESN1, SFRP1, SFRP4, SIDT2, SLC12A2, SLC25A13, SLC39A4,
SLC39A8, SLC46A3, SLC5A6, SLC67A1, SLC6A14, SNAP25, SPDEF, SPINK1, SPR, SPRR1A, SPRR1B, SPRR2B, SSX1, ST14, STAP2, STAT5A, STC1, STEAP3, STK26, STS, SVIL, SYBU, TACSTD2, TAP1, TBX3,
TCIRG1, TENT5A, TFF1, TFF3, TFPI2, TIGAR, TM4SF1, TNFSF13, TOX3, TP53I3, TPD52L1, TRIM22, TRIM29, TSPAN8, TST, UVRAG, VGLL4, WFDC2, WIPI1, ZFP36L2, ZMAT3, ZYX

Down-regulated or lower (247):
ABHD3, ADAM9, ADM, ALDH6A1, ANGPT1, AQP4, ARFGAP3, ARG1, ARHGAP29, ARL6IP1, ARPP21, ATAD2, AURKB, BAALC, BANK1, BEND5, BEX3, BHMT, BHMT2, BNIP3L, BRCA1, CA2, CAMK2N1, CAMP, CAPZA2,
CARHSP1, CASP2, CCNA2, CCNE2, CCNG2, CD19, CD83, CD99, CDC6, CDH2, CDK1, CDKN3, CDO1, CDT1, CEACAM8, CENPM, CHI3L1, CHI3L2, CHIC2, CHMP5, CIRBP, CIT, CLDN10, CNN3, COL2A1,
COL3A1, CP, CSRP2, CXCL13, CXCL9, DAAM1, DCHS1, DCK, DCTN3, DDIT3, DDX3Y, DEFA4, DEK, DEPP1, DLC1, DLK1, DTL, DYNLT1, EAF2, EFEMP1, EIF5, EIF5A, ELOVL4, EMX2, ENO1,
EPB41L2, EVI2A, EZH2, F2R, FABP7, FBN2, FBXO11, FBXO3, FBXO5, FGFR3, FOXG1, FSTL1, FTH1, FXYD2, GADD45B, GAMT, GFAP, GGH, GINS2, GJA1, GLO1, GMNN, GNG10, GNLY, GPM6A,
GPR88, HELLS, HERPUD1, HILPDA, HMGB2, HNRNPL, HOPX, HPRT1, ID3, IDH2, IFI6, IFRD1, IGF2BP3, IKZF1, ITGB3BP, KCNN2, KDM5D, LOX, LPAR1, LYPD1, MAD2L1, MAGEH1, MAPK1, MARCKS, MB,
MCM3, MCM5, MEF2C, MELK, METTL4, MLF1, MMP1, MMP9, MS4A1, MT3, MYBL1, MYBPC1, MYL2, NDUFB6, NEIL3, NEK7, NFKBIE, NLGN1, NOTCH2NLA, NPTX2, NPY, NRGN, NSL1, NUSAP1, NXT2,
OAZ1, OIP5, P3H2, PAX5, PCLAF, PCOLCE2, PDE4DIP, PDP1, PEG10, PIMREG, PKIA, PLCB1, PLPP3, PMM1, PMP2, PNMA2, POLB, POLE2, PPIE, PPP1R3C, PPP2R2B, PPP2R3C, PPP2R5C, PRG2, PRIM1,
PRKD1, PRKD3, PRPF39, PSIP1, PSRC1, PTTG1, PTX3, QKI, RAD51AP1, RAD9A, RASGRP1, RASGRP2, RBM3, RBX1, RGCC, RGS13, RHOBTB3, RIDA, RPA3, RPS4Y1, RPS5, SCN3A, SCRG1, SGCE, SIVA1,
SKAP2, SKP1, SLBP, SLC14A1, SLC2A5, SLC37A4, SLN, SMC4, SMCHD1, SOD2, SPRY1, ST13, STK39, STMN1, TCEAL9, TENM1, TEX30, TIMP3, TMEM100, TMEM14A, TMEM14B, TMEM176B, TMPO, TMSB15A, TNFAIP6,
TNNT1, TOP2A, TOX, TRMT5, TSPAN12, TSPAN7, TTN, TUBB2A, TUBB2B, UBE2C, UBE2S, UBL3, UGCG, VCAM1, WDR76, WSB1, YEATS4, ZBED8, ZEB1, ZNF586, ZSCAN18, ZWINT

Set: AZ-960
